Organism: Mus musculus
Source: Enrichr library HDSigDB Mouse 2021
Set type: gene signatures collected for Huntington's disease research
Resource: https://www.hdinhd.org/

Genes (17):
- Rps3 (ribosomal protein S3)
- Vps33a (VPS33A CORVET/HOPS core subunit)
- Slc15a2 (solute carrier family 15 (H+/peptide transporter), member 2)
- Cabcoco1 (ciliary associated calcium binding coiled-coil 1)
- Rtp4 (receptor transporter protein 4)
- Atp10d (ATPase, class V, type 10D)
- Pappa (pregnancy-associated plasma protein A)
- Rpgrip1 (retinitis pigmentosa GTPase regulator interacting protein 1)
- Rab27b (RAB27B, member RAS oncogene family)
- Olfml1 (olfactomedin-like 1)
- Isoc1 (isochorismatase domain containing 1)
- Fabp7 (fatty acid binding protein 7, brain)
- Mmp14 (matrix metallopeptidase 14 (membrane-inserted))
- Scn3a (sodium channel, voltage-gated, type III, alpha)
- Cmbl (carboxymethylenebutenolidase homolog)
- Ecrg4 (ECRG4 augurin precursor)
- Rnd3 (Rho family GTPase 3)

Set: Genes Up-Regulated In Expression In Mesencephalon Of 24 Mon Ataxin-2 KO Spinocerebellar Ataxia 2 Mice GSE55177
Study: GSE55177
